Organism: Homo sapiens
Source: Enrichr library Sciplex Drug Perturbation Signatures 2025
Set type: genes differentially expressed after treatment with a drug or compound
Resource: https://jaspar.elixir.no/

Up-regulated or higher (500):
AAK1, ABCC1, ABCC2, ABCC3, ABCC4, ABCG2, ABHD2, ABLIM1, ABTB3, ACER2, ACSL4, ACYP2, ADAM10, ADAM17, ADCY9, AFF1, AFF4, AIFM2, AKAP6, AKR1B1, AKR1C1, ALCAM, ALDH1A1, ALPK2, ANKRD17,
ANKRD44, ANXA4, AOPEP, AP1M2, APP, APPBP2, APTX, ARF4, ARFGEF1, ARHGAP18, ARHGAP26, ARHGAP5, ARHGAP9, ARHGEF3, ARID4B, ARL15, ASAP1, ASPH, ATG10, ATG4B, ATP1B1, ATP1B3, ATP6V1D, ATXN1, AVPI1,
B4GALT1, BABAM2, BAIAP2L1, BAX, BAZ2A, BAZ2B, BCAS1, BCAS3, BCL2L1, BCL2L13, BICD1, BICDL1, BIRC6, BMERB1, BMPR1B, BNIP3L, BRD10, BTRC, C5, CACNG8, CADM2, CALU, CAMK1D, CAPN2, CAPZB,
CASP9, CATSPERE, CCDC146, CCND3, CD55, CD81, CDC42EP4, CDH17, CEACAM1, CELSR1, CFH, CHD9, CHEK2, CHGB, CHORDC1, CLASP1, CLDN1, CLIP2, CLIP4, CLU, CNKSR3, CNNM1, CNTN1, COG5, COL18A1,
COL27A1, COL4A3, COL4A5, COP1, CP, CPEB2, CPEB4, CRADD, CREBRF, CSTPP1, CTIF, CTSD, CUX1, CYP24A1, CYRIB, CYSTM1, DAPK1, DDB2, DIXDC1, DNAAF9, DNAH14, DNAJC11, DNAJC7, DNM3, DOCK4,
DRAM1, DST, DSTN, DUSP4, DUSP5, EGFR, EGR1, EHBP1, EIF4G3, ELOVL6, ENAH, ENOSF1, EPB41L1, EPHX1, ERC2, EREG, ERICH1, ERRFI1, ESYT2, ETFA, EXOC6B, FAM177A1, FAM219A, FAM222B, FAT1,
FBH1, FBXL17, FBXL5, FBXO33, FGD6, FHIT, FKBP10, FN1, FOSB, FOSL1, FOXO1, FRMD3, FRYL, FUT8, G3BP2, GAA, GAB2, GALM, GAPVD1, GCLM, GCNT3, GDF15, GIT2, GLP2R, GLS2,
GOLM1, GOLPH3, GOLPH3L, GPBP1L1, GPRC5A, GSK3B, H2AC6, HAVCR1, HEATR5A, HECTD4, HERC4, HGS, HGSNAT, HIF1A, HIP1, HIPK2, HMBOX1, HMGCS1, HOOK3, IGF1R, IGSF1, IL18, IMMP2L, INTS6, INVS,
IP6K2, IQGAP2, IRAK2, ITGB5, ITM2B, ITM2C, ITPKC, JAZF1, JUP, KANK1, KATNIP, KCNT2, KDM6A, KIF1B, LATS2, LDLR, LDLRAD4, LGSN, LHFPL2, LIPH, LITAF, LMBR1, LMCD1, LOXL2, LPIN1,
LPIN2, LPP, LRMDA, LRP10, LRRK2, LTBP3, LTBR, LURAP1L, LUZP1, LYN, MALT1, MAML2, MAML3, MAP3K1, MAP3K14, MAPK10, MAPK6, MARK3, MBNL1, MBNL2, MDM2, MEF2A, MEF2D, MEGF9, MGLL,
MICU1, MIGA1, MITF, MKLN1, MMP24, MRC2, MRTFA, MSI2, MTA3, MTHFD1L, MTMR14, MYOF, N4BP2, N4BP2L2, NAMPT, NAPEPLD, NBEA, NBEAL1, NCEH1, NCMAP, NCOA1, NCOR1, NEBL, NECTIN2, NEDD4,
NFAT5, NFE2L2, NFIA, NFKBIZ, NIPBL, NLK, NOVA1, NPRL3, NR1D2, NR3C1, NR4A1, NR5A2, NRG1, NT5C2, NTN4, NUMB, NXN, OGA, OPHN1, OSGIN2, OXSR1, PACS1, PAPPA, PAQR5, PARD3B,
PATJ, PCDH9, PCDHB16, PCSK5, PCSK6, PDE3A, PDE8B, PDXK, PER2, PERP, PHF21A, PHF3, PIKFYVE, PITPNM2, PKD1L2, PLA2R1, PLCB1, PLCB4, PLCXD3, PLIN4, PLOD2, PLPP1, PLS3, POLG2, POLR2A,
PPARG, PPM1H, PPP1R21, PPP1R9A, PPP3CA, PPP3CC, PPP6R2, PRDM2, PSME4, PTBP3, PTCD3, PTGR1, PTK2, PTPN12, PTPRJ, PTPRK, PTPRM, PXDN, R3HDM2, RAB6A, RAD52, RAPH1, RARRES1, RBM23, RBM39,
RBMS1, RBPMS, REEP3, RERG, RESF1, RETREG1, REV3L, RFX7, RILPL1, RIN2, RIOK3, RND3, RNF145, RNF168, RNF217, ROCK2, RPRD1A, RRM2B, RRP12, RYBP, SCARB1, SCYL1, SEC63, SEMA3C, SEPTIN10,
SERPINA2, SERPINE1, SETBP1, SGCD, SGMS1, SHPRH, SINHCAF, SIPA1L3, SKIL, SLC20A1, SLC25A29, SLC2A3, SLC35B4, SLC35F3, SLC38A2, SLC5A11, SLC7A11, SLC7A5, SLMAP, SMAD2, SMG6, SMIM14, SMURF1, SNF8, SNX25,
SP3, SPAG1, SPATA6L, SPATS2, SPATS2L, SPECC1, SPINT2, SQSTM1, SREBF2, SRGAP1, SRPK2, ST3GAL2, STAT3, STK17A, STK38, STK39, STXBP1, STYXL1, SULF2, SUPT6H, SVIL, SYAP1, SYBU, SYT1, TANC2,
TANK, TAOK3, TAPT1, TBC1D4, TBC1D5, TBC1D9B, TCAF1, TGFB2, TGFBR2, THRB, THSD7A, TIGAR, TIMD4, TIPARP, TLN2, TM4SF20, TM7SF3, TMC7, TMEM156, TMEM164, TMEM184C, TMEM63A, TMPRSS4, TMTC2, TNFAIP1,
TNFRSF10B, TNFRSF10D, TNFSF15, TNS3, TOM1L1, TOM1L2, TPD52L1, TPM4, TRIO, TRPC1, TTC1, TUG1, TUT4, TXNRD1, UACA, UBAP1, UBASH3B, UBE2E1, UBE2H, UBE2K, UBL3, UBXN4, UGDH, UNC13B, UNK,
USP49, USP53, UTRN, VEZT, VPS13C, VPS8, WAPL, WSB1, XPNPEP3, XPO4, XPR1, YAP1, YBX3, ZBTB20, ZBTB4, ZCCHC7, ZER1, ZFP36L1, ZKSCAN1, ZMAT3, ZNF148, ZNF217, ZNF292, ZRANB1, ZSWIM7

Down-regulated or lower (500):
COA1, AP1G1, TSPAN14, SCAPER, RPL30, CDK5RAP2, AKAP12, SSR3, NCOA7, SSR2, GPC6, ALDH3A2, MZT2A, RPS24, ELMO1, RPS8, VPS13B, RICTOR, KPNB1, RORA, CCT3, CRYBG3, NCAPG2, PRR11, TPI1,
PDE4B, SBF2, SMARCC1, TKT, S100A6, ENO1, RPL23A, CEACAM6, UBL4A, CEP350, SEPTIN9, STRBP, PDIA6, TNRC6A, RPL15, PHACTR4, NOTCH3, SLC23A1, RPL29, VMP1, HUWE1, UBE2R2, IARS1, SH3PXD2A, DTNB,
CREBBP, RPL19, SLC25A2, DTL, PDE4D, EML4, LARGE1, RALGAPA1, NTRK3, CALR, PUS7, PSMD5, SNRPA, BSG, FANCC, CDC27, NUP210, NOP56, MUSK, MSH3, TMX2, CTDSPL2, MYO10, MYO9B, ANP32B,
AP2B1, XRCC4, SPG21, PBRM1, PM20D1, MAP3K20, ATE1, PABPC1, CSGALNACT1, CRIM1, RPS21, ATP2B1, ITSN2, KANSL1, FUS, LIMCH1, NFIB, RPL8, RPS23, ZFR, TPX2, LMAN1, RPS6, EIF4G1, ACACA,
PUM2, PLCH1, KRT81, MSH2, LOC112694756, PPM1G, ANAPC5, AGR2, CDKAL1, FUBP3, AKR1C2, EPS8, RNASE12, PHIP, SNRPB, ANXA2, RPLP1, GNPDA1, LAMB1, PLS1, CSPP1, KIAA1958, TUBA1B, NUSAP1, THRAP3,
MGST1, VKORC1L1, HADHA, FADS2, MRPS34, DYNC1H1, RSL1D1, TIMM50, AQR, DPY19L1, KHSRP, SLC12A2, MRPL13, EIF4B, EEF1B2, PNPT1, RPS7, NOP58, IGF2BP2, OPA3, INO80, USP33, MARK2, CCT6A, ADGRG6,
DHDDS, LPCAT3, PARD3, PKM, TLN1, CCT4, EIF5B, HSP90B1, MYO19, UBA2, CSE1L, SCD, CD44, KIF18B, LARP1B, SCFD2, U2SURP, SNX5, NRP1, CENPP, DSG2, CPPED1, PUM3, STXBP5, MAP3K5,
EIF3I, RPLP0, LRIF1, RHOA, RPL37A, CCNI, METTL16, COX7A2, STK24, RPS2, RAB11FIP3, DNMT1, TNFRSF1A, GPCPD1, GAPDH, IL6ST, NHP2, TOP2A, MUC5AC, PMS1, CCDC57, CORO2A, KIF4A, PRC1, PA2G4,
RRBP1, ARHGAP35, STAT1, DAD1, RPS16, RPL38, HACD2, NAA50, SPIDR, USP9X, SIK3, NRCAM, FANCI, JMJD1C, NRF1, THOC2, ATAD5, MAP3K2, RPL18, DCBLD2, SNX8, TMED3, PDE10A, KRT18, IGFBP4,
SSR1, RHOBTB1, MTUS1, KRT8, EEA1, DIS3L2, DSPP, COL5A2, IQGAP1, ACTG1, TASOR, EIF4G2, BRCA1, PLEC, RPS3, HPCAL1, FLNB, COX10, RPS5, POU2F1, SLC41A2, SRSF7, TRAPPC9, UBR4, CEP128,
RACK1, GNAS, PAK4, TAF3, UGGT1, ABTB2, YARS1, TRPM7, HNRNPC, MLLT3, CPLX2, USP7, CNOT1, RPL27A, MELK, CENPE, SHARPIN, CNTNAP3B, HNRNPL, POLA1, TOGARAM1, CTCF, FAF1, PRRC2B, ATXN2,
CENPF, BLTP2, PTP4A2, SERBP1, NLN, RPLP2, ASH1L, TACC2, PFN1, TMBIM6, UTP20, YWHAQ, PDS5A, SIN3A, TGOLN2, HSP90AB1, MAGI3, RSU1, KMT2C, SMIM44, RPL28, FANCA, COX8A, NCOR2, TNRC18,
SLC6A6, LSM12, ILKAP, GPHN, JPT1, NSMCE2, NAP1L1, MB21D2, UBC, ARHGAP11B, DBF4B, GTF2I, UCK2, HMMR, RPTOR, PPCDC, ITGB1, RPSA, FGG, NUCKS1, AKAP10, RPL36, BRIP1, TUBB, PRPF3,
AKR1C3, LARP1, ACLY, KYNU, UBB, TMSB10, EIF5AL1, NINL, RPL13A, PRKCA, SLTM, FGFR1, CALM2, POLA2, MCU, SH3D19, PSMB3, SLC3A2, TCF7L2, ACAP2, ZNRF3, PRR14L, CLDN2, MPG, HSD17B11,
SLC25A13, UBE2E2, LGR4, RPL32, TRAF3, UPF2, USP3, KIF11, DDX56, SSH2, GABRB3, UBTF, ADD3, VIM, NUP155, SPTBN1, ADCY8, DENND5B, IBTK, CELF1, CCT7, CAPNS1, CACNA1D, HEATR1, MED13,
ASPM, QSER1, TRIM28, POLR2L, PRKDC, KRT7, NCAPD2, NFX1, SMC4, SLC39A11, SMG1, MYO9A, DENND1A, ATAD2, TP53, PSMD1, NCOA3, MYO1E, FTL, KIF18A, CALD1, HECTD1, IGF2BP1, PSMD8, ARHGAP12,
UBR5, SRRM1, THADA, BRI3BP, KIF16B, URI1, PTGES2, PBX3, ST6GAL2, PIAS1, PTMA, KCTD20, SCARA5, GIGYF2, NPM1, SYNE2, ATP2A2, CERS6, HJURP, MAP7, PRDX1, DNAJC5, HM13, CLTC, SH3RF2,
FKBP5, CDCA2, MCM4, LANCL1, RNF213, DNAJC10, USP34, CLASP2, IDE, TPR, ABHD12, PHGDH, WDR73, STX8, RAB10, ACTN4, CTDSPL, ICE1, PHF14, FOXP1, PDE8A, PHAX, HP1BP3, TJP1, FLNA,
RPL4, SFTPA2, CRK, AKAP13, WDR62, PAPSS2, DIAPH3, NR2F2, VPS72, CARNMT1, BAZ1B, STRN3, AATF, MAPK1, FAU, CKAP5, NSD2, RPS29, GMDS, HSP90AA1, KNTC1, HNRNPD, SAMD4B, BUB1, ZSWIM6,
ALDH3A1, RPL35, EIF3A, IPO7, ARHGAP42, TBC1D14, SNRNP70, CENPK, RPS14, MED13L, POTEF, CTNNA1, MKI67, RPS18, EPS15, FCHSD2, ENOX2, ACBD6, CPT1A, FTH1, LMTK2, RAD51B, MTDH, CNOT10, MUC5B

Gene set: A549 DANUSERTIB 100NM 72H
